Gene set: Doxycycline (monohydrate)_LS 180
Species: Homo sapiens
Database: Harmonizome dataset Tahoe Therapeutics Tahoe 100M Perturbation Atlas
Description: Doxycycline (monohydrate) perturbation in LS 180 cell line (Tahoe Therapeutics)
Set type: drug perturbation
Association: gene-drug perturbation associations by differential expression of gene following drug perturbation
Measurement: gene expression by RNA-seq

Increased expression (100):
- NPSR1 (neuropeptide S receptor 1)
- EREG (epiregulin)
- NALF1 (NALCN channel auxiliary factor 1)
- MUC6 (mucin 6, oligomeric mucus/gel-forming (gene/pseudogene))
- MUC5AC (mucin 5AC, oligomeric mucus/gel-forming)
- ZFAND3 (zinc finger AN1-type containing 3)
- FAT1 (FAT atypical cadherin 1)
- FLNB (filamin B)
- BCAT1 (branched chain amino acid transaminase 1)
- GRIN2B (glutamate ionotropic receptor NMDA type subunit 2B)
- ITGA6 (integrin subunit alpha 6)
- PTPRK (protein tyrosine phosphatase receptor type K)
- GREB1L (GREB1 like retinoic acid receptor coactivator)
- TTC3 (tetratricopeptide repeat domain 3)
- KMT2C (lysine methyltransferase 2C)
- GRB10 (growth factor receptor bound protein 10)
- CALB1 (calbindin 1)
- ANKRD11 (ankyrin repeat domain 11)
- BIRC6 (baculoviral IAP repeat containing 6)
- PPP2R2A (protein phosphatase 2 regulatory subunit Balpha)
- RNF217 (ring finger protein 217)
- LMO7 (LIM domain 7)
- PSD3 (pleckstrin and Sec7 domain containing 3)
- MDM2 (MDM2 proto-oncogene)
- NAB1 (NGFI-A binding protein 1)
- ANTXR2 (ANTXR cell adhesion molecule 2)
- CCNY (cyclin Y)
- ALCAM (activated leukocyte cell adhesion molecule)
- PARD3 (par-3 family cell polarity regulator)
- WDR43 (WD repeat domain 43)
- KDM6A (lysine demethylase 6A)
- PTK2 (protein tyrosine kinase 2)
- MBNL2 (muscleblind like splicing regulator 2)
- GCC2 (GRIP and coiled-coil domain containing 2)
- CTNNB1 (catenin beta 1)
- RNF145 (ring finger protein 145)
- MMAB (metabolism of cobalamin associated B)
- DHX15 (DEAH-box helicase 15)
- RCOR1 (REST corepressor 1)
- ASCC3 (activating signal cointegrator 1 complex subunit 3)
- KMT2E (lysine methyltransferase 2E (inactive))
- MON2 (MON2 regulator of endosome-to-Golgi trafficking)
- FUT8 (fucosyltransferase 8)
- DYRK1A (dual specificity tyrosine phosphorylation regulated kinase 1A)
- NCOR1 (nuclear receptor corepressor 1)
- GLS2 (glutaminase 2)
- COG5 (component of oligomeric golgi complex 5)
- NCOR2 (nuclear receptor corepressor 2)
- SLC5A3 (solute carrier family 5 member 3)
- PUM2 (pumilio RNA binding family member 2)
- MSI2 (musashi RNA binding protein 2)
- ANKRD17 (ankyrin repeat domain 17)
- ZC3HAV1 (zinc finger CCCH-type containing, antiviral 1)
- LIMS1 (LIM zinc finger domain containing 1)
- SERPINE2 (serpin family E member 2)
- MAML3 (mastermind like transcriptional coactivator 3)
- SLMAP (sarcolemma associated protein)
- ARHGAP21 (Rho GTPase activating protein 21)
- REV3L (REV3 like, DNA directed polymerase zeta catalytic subunit)
- ARHGAP6 (Rho GTPase activating protein 6)
- GFPT1 (glutamine--fructose-6-phosphate transaminase 1)
- SLC35F3 (solute carrier family 35 member F3)
- RALGPS2 (Ral GEF with PH domain and SH3 binding motif 2)
- FBXW7 (F-box and WD repeat domain containing 7)
- PAPOLA (poly(A) polymerase alpha)
- FNDC3A (fibronectin type III domain containing 3A)
- RPS6KA5 (ribosomal protein S6 kinase A5)
- MYO5B (myosin VB)
- CNOT4 (CCR4-NOT transcription complex subunit 4)
- SMG7 (SMG7 nonsense mediated mRNA decay factor)
- SND1 (staphylococcal nuclease and tudor domain containing 1)
- AFDN (afadin, adherens junction formation factor)
- SENP6 (SUMO specific peptidase 6)
- SLC25A36 (solute carrier family 25 member 36)
- MUC17 (mucin 17, cell surface associated)
- HNRNPDL (heterogeneous nuclear ribonucleoprotein D like)
- BBX (BBX high mobility group box domain containing)
- CNOT1 (CCR4-NOT transcription complex subunit 1)
- EWSR1 (EWS RNA binding protein 1)
- NCKAP1 (NCK associated protein 1)
- APBB2 (amyloid beta precursor protein binding family B member 2)
- EHBP1 (EH domain binding protein 1)
- ESYT2 (extended synaptotagmin 2)
- GARS1 (glycyl-tRNA synthetase 1)
- FAM13A (family with sequence similarity 13 member A)
- FRYL (FRY like transcription coactivator)
- GSK3B (glycogen synthase kinase 3 beta)
- MTHFD1L (methylenetetrahydrofolate dehydrogenase (NADP+ dependent) 1 like)
- BRWD1 (bromodomain and WD repeat domain containing 1)
- SRRM2 (serine/arginine repetitive matrix 2)
- WAC (WW domain containing adaptor with coiled-coil)
- TES (testin LIM domain protein)
- AHR (aryl hydrocarbon receptor)
- LAMA4 (laminin subunit alpha 4)
- PDS5B (PDS5 cohesin associated factor B)
- RBM39 (RNA binding motif protein 39)
- OGT (O-linked N-acetylglucosamine (GlcNAc) transferase)
- NCOA2 (nuclear receptor coactivator 2)
- KDM3A (lysine demethylase 3A)
- PPFIBP1 (PPFIB scaffold protein 1)

Decreased expression (100):
- GAPDH (glyceraldehyde-3-phosphate dehydrogenase)
- HSP90B1 (heat shock protein 90 beta family member 1)
- HSPA5 (heat shock protein family A (Hsp70) member 5)
- SLC12A2 (solute carrier family 12 member 2)
- PTMA (prothymosin alpha)
- NDRG1 (N-myc downstream regulated 1)
- RPS6 (ribosomal protein S6)
- TPT1 (tumor protein, translationally-controlled 1)
- AHNAK (AHNAK nucleoprotein)
- RPLP1 (ribosomal protein lateral stalk subunit P1)
- H1-0 (H1.0 linker histone)
- FTL (ferritin light chain)
- HSPD1 (heat shock protein family D (Hsp60) member 1)
- PABPC1 (poly(A) binding protein cytoplasmic 1)
- TXNIP (thioredoxin interacting protein)
- RNF43 (ring finger protein 43)
- TNS4 (tensin 4)
- ACTG1 (actin gamma 1)
- CEMIP (cell migration inducing hyaluronidase 1)
- RPLP0 (ribosomal protein lateral stalk subunit P0)
- S100A10 (S100 calcium binding protein A10)
- HSP90AA1 (heat shock protein 90 alpha family class A member 1)
- RPL23 (ribosomal protein L23)
- CD44 (CD44 molecule (IN blood group))
- LRRFIP1 (LRR binding FLII interacting protein 1)
- SERPINB1 (serpin family B member 1)
- LOC112694756 (uncharaterized LOC112694756)
- PDIA3 (protein disulfide isomerase family A member 3)
- ANXA2 (annexin A2)
- EIF1 (eukaryotic translation initiation factor 1)
- RPL8 (ribosomal protein L8)
- RPL34 (ribosomal protein L34)
- GPRC5A (G protein-coupled receptor class C group 5 member A)
- FHIT (fragile histidine triad diadenosine triphosphatase)
- ONECUT3 (one cut homeobox 3)
- RPS19 (ribosomal protein S19)
- FTH1 (ferritin heavy chain 1)
- LDHA (lactate dehydrogenase A)
- LOC102724023 (glutamine amidotransferase class 1 domain containing 3B)
- PTBP3 (polypyrimidine tract binding protein 3)
- RPL9 (ribosomal protein L9)
- RPL11 (ribosomal protein L11)
- VCL (vinculin)
- PDIA4 (protein disulfide isomerase family A member 4)
- CALM1 (calmodulin 1)
- KLF6 (KLF transcription factor 6)
- RPS8 (ribosomal protein S8)
- RPL19 (ribosomal protein L19)
- RPL12 (ribosomal protein L12)
- SPTBN1 (spectrin beta, non-erythrocytic 1)
- KRT19 (keratin 19)
- HSP90AB1 (heat shock protein 90 alpha family class B member 1)
- RPL32 (ribosomal protein L32)
- TRIM2 (tripartite motif containing 2)
- TMSB10 (thymosin beta 10)
- RPLP2 (ribosomal protein lateral stalk subunit P2)
- TGFBR2 (transforming growth factor beta receptor 2)
- CALR (calreticulin)
- S100A9 (S100 calcium binding protein A9)
- TPM4 (tropomyosin 4)
- EGR1 (early growth response 1)
- RPS13 (ribosomal protein S13)
- RPL36 (ribosomal protein L36)
- SMYD3 (SET and MYND domain containing 3)
- ITGB1 (integrin subunit beta 1)
- CANX (calnexin)
- UBC (ubiquitin C)
- TMTC2 (transmembrane O-mannosyltransferase targeting cadherins 2)
- RPL35A (ribosomal protein L35a)
- YWHAZ (tyrosine 3-monooxygenase/tryptophan 5-monooxygenase activation protein zeta)
- MT1X (metallothionein 1X)
- DEK (DEK proto-oncogene)
- ABLIM1 (actin binding LIM protein 1)
- CCND1 (cyclin D1)
- AGR2 (anterior gradient 2, protein disulphide isomerase family member)
- RPL31 (ribosomal protein L31)
- JUN (Jun proto-oncogene, AP-1 transcription factor subunit)
- MT2A (metallothionein 2A)
- ENO1 (enolase 1)
- MYO1E (myosin IE)
- LGALS4 (galectin 4)
- RPS21 (ribosomal protein S21)
- ITPR2 (inositol 1,4,5-trisphosphate receptor type 2)
- POLR2A (RNA polymerase II subunit A)
- PKP2 (plakophilin 2)
- RPS20 (ribosomal protein S20)
- RPS27A (ribosomal protein S27a)
- RPS15 (ribosomal protein S15)
- HMGB1 (high mobility group box 1)
- HNRNPA2B1 (heterogeneous nuclear ribonucleoprotein A2/B1)
- CEMIP2 (cell migration inducing hyaluronidase 2)
- RPS11 (ribosomal protein S11)
- PARP4 (poly(ADP-ribose) polymerase family member 4)
- EXPH5 (exophilin 5)
- IER3 (immediate early response 3)
- MYO1D (myosin ID)
- FHL2 (four and a half LIM domains 2)
- PRSS3 (serine protease 3)
- CDCP1 (CUB domain containing protein 1)
- EIF4A1 (eukaryotic translation initiation factor 4A1)
